BRD-K33986184
Homo sapiens, Harmonizome dataset LINCS L1000 CMAP Chemical Perturbation Consensus Signatures

Set type: small molecule perturbation
Association: gene-small molecule associations by differential expression of gene following small molecule perturbation
Measurement: gene expression by L1000 assay

Increased expression (7):
- MMP7 (matrix metallopeptidase 7)
- SMIM14 (small integral membrane protein 14)
- WASF3 (WASP family member 3)
- PSMD9 (proteasome 26S subunit, non-ATPase 9)
- XIAP (X-linked inhibitor of apoptosis)
- SPATA6L (spermatogenesis associated 6 like)
- MMP13 (matrix metallopeptidase 13)

Decreased expression (19):
MAP4K4, DUSP22, EEF1A1, NR2F6, OCEL1, RPS5, NTSR1, GRAMD4, RPL6, RING1, HSD17B10, GSTA1, KSR1, RRH, RPLP0, F8, TMEM131L, CANT1, STX6
